Neuregulin (NRG) 3 hrs GSE69540 mcf7:205
Homo sapiens, Enrichr library MCF7 Perturbations from GEO

Study: GSE69540
Set type: genes differentially expressed in MCF7 cells after a perturbation
Resource: http://www.ncbi.nlm.nih.gov/geo/

Up-regulated or higher (351):
ABCF2, ACTB, ACTG1, ACTG2, ACTN1, ACTN4, ACTR3, ADGRG6, AGFG1, AGO2, AKAP13, AKIRIN2, ALDH18A1, ALDH1B1, ALYREF, AMD1, ANXA2, ANXA2P2, ANXA5, AQP3, AREG, ARF4, ARF6, ARID5B, ATP1A1,
ATP1B1, ATP5PD, B4GALT1, BAG3, BAIAP2L1, BDKRB2, BHLHE40, BRIX1, BZW1, CALM2, CCDC6, CCDC86, CCN1, CCND1, CD44, CEMIP2, CFL1, CITED2, CLDN1, CLDN7, CLTB, CLU, CNBP, CNN2, CORO1C,
CSRP1, CTPS1, CXCL12, CYP24A1, CYP51A1, DAPK3, DCUN1D5, DDX21, DDX42, DDX5, DEGS1, DHCR24, DHCR7, DIAPH1, DKC1, DKK1, DNMBP, DOT1L, DUSP4, EGR1, EIF1, EIF2B2, EIF2S1, EIF3A, EIF3B,
EIF4A1, ELOVL5, ENDOD1, ENO1, ENTPD6, EPCAM, ERCC1, ERRFI1, ETF1, ETS2, EXT1, EZR, F2RL1, FADS1, FAM50B, FERMT2, FHL2, FLNA, GABPB1, GAL, GARS1, GATA3, GATAD2A, GEM, GEMIN5,
GLUL, GNL2, GPAT3, GPR50, GRPEL1, GSPT1, GTPBP4, H3-3B, H3-5, HEATR6, HMGCR, HMGCS1, HNRNPAB, HNRNPU, HOMER1, HSP90AB1, HSPA5, HSPA8, HSPB8, IDI1, IER3, IFNGR2, IFRD1, IL20, IL24,
IL4R, INSIG1, ISG20L2, ITGA2, ITGA3, ITGB1, ITGB6, JUN, JUP, KDM5B, KIAA1217, KPNA2, KRT14, KRT16, KRT16P3, KRT17, KRT80, KRT81, LAD1, LAMC1, LAMC2, LCMT2, LCP1, LDLR, LGALSL,
LOC100130331, LOC388022, LONRF2, LPIN1, LRATD2, LRRC59, LSM12, LXN, LYAR, MAP2K3, MAP6D1, MAPK1IP1L, MAPKAPK2, MAPRE1, MARS2, MAT2A, MCL1, MID1IP1, MINPP1, MIR21, MMADHC, MMP13, MORF4L2, MPZL2, MREG,
MSMO1, MT2A, MUSTN1, MYADM, MYH9, MYL12A, MYO1B, MYO1E, NABP1, NAMPT, NDUFAF4, NIP7, NOCT, NOL6, NOLC1, NOP16, NOP56, NPC1, NR4A3, NSUN2, NT5DC3, NUAK1, NUCLEOLIN, NVL, ODC1,
PA2G4, PALLD, PARD6B, PAWR, PCBP1, PDLIM5, PDLIM7, PEA15, PFKP, PFN1P2, PHLDA1, PHLDA2, PITPNB, PKM, PLK2, PLS3, PMM2, PNP, PODXL, POLR1C, POLR1G, POP1, POTEE, PPL, PSMD6,
PTK2B, PTP4A1, PTRH2, PWP1, PYGB, RAB31, RAD23B, RAP1B, RBM24, RCL1, RHEB, RIOK1, RIOX1, RNA18S5, RNFT1, RNU4-1, RNU5D-1, RPL7L1, RPP25, RPS10, RPS6KA3, RRP1, RRP12, RRS1, RSL1D1,
RTN4, RUNX1, S100A10, S100A11, S100A16, SEH1L, SERPINA3, SERPINE1, SF1, SFN, SFPQ, SH3BP5, SHB, SINHCAF, SLC20A1, SLC20A2, SLC25A32, SLC2A1, SLC7A1, SMAD3, SMAGP, SMN2, SMURF1, SNORD75, SNORD76,
SNORD78, SPHK1, SPIRE1, SPRED2, SPTSSA, SPTSSB, SQLE, SRF, SRGAP1, SRM, SRSF2, SRSF5, SRSF6, SRSF7, SRXN1, STAMBPL1, STAT3, STIP1, STX12, STX3, SYTL2, TACSTD2, TBC1D30, TFF1, TGFB2,
THBS1, TIMP1, TIMP3, TM4SF1, TMEM185B, TMEM43, TMEM45B, TNFRSF12A, TNFRSF21, TNIP1, TOMM34, TOP1, TPM1, TPM4, TRA2B, TRIB1, TSLIG3A, TSPYL5, TUBA1A, TUBA1B, TUBA1C, TUBB4B, TUFT1, TXNRD1, UAP1,
UBE2D3, UBR7, UCP2, UGDH, USP10, UTP14A, UTP3, UTP4, UTP6, VASP, VCL, VMP1, WDR1, WDR3, WDR43, WDR77, WWTR1, YBX1, YWHAG, YWHAH, YWHAZ, ZFAND5, ZFP36L2, ZPR1, ZSWIM6,
ZYX

Down-regulated or lower (249):
KAT7, H2AC18, DCAF11, NDUFA5, SERTAD3, TRIM25, CRTAP, GTF2I, SDHA, RPS4X, BCL2L1, RAD21, SNORA68, COX6A1, IGSF3, DHX40, H3C7, CCNG1, GUSBP2, H3C11, RMRP, SUCLA2, MRPL49, TMTC3, LAPTM4A,
CTDSP2, PSME2, NUMA1, AURKA, H2BC12L, SIAH2, PRPSAP1, OARD1, RPSAP19, PNRC2, GUSBP1, SNORD104, PSMB5, SNORA71C, HSPB1, TXNIP, ZC3HAV1, KLHDC3, PREX1, TRAF3IP2, NFKBIA, ELF1, TMEM106C, TP53INP1, EEIG2,
SLC38A2, TRIM33, PNRC1, TRPM7, RPL13AP5, UPK3BL1, SLC25A6, GRN, PDE4DIP, PIP5K1A, MTMR4, RNU5E-1, GSTM3, SCARNA17, SLC44A2, MKRN1, GUSBP3, ATOSA, KRT8, LEO1, PUM2, DRAM1, TPX2, RACK1, H2BC20P,
RMND1, RPL8, ZNF217, PSMB3, TFAP2C, SMA4, MBTPS1, OPA1, GUSBP15, UBC, FXYD3, H1-3, H3C2, PRPF8, CBX3, ATAD2, ECH1, KCNK5, DEK, H2BC9, ESRP1, RHOB, SPOP, RPSAP15, EPHB4,
LTBP1, PRDX3, XPO1, GOLPH3L, DLD, NHERF1, KIF5B, ID2, MALAT1, CERS2, PRKCD, GMCL1, ABCC5, RPL13AP20, CXXC5, SNORA48, UFC1, KDM3B, INHBB, RNU1-28P, EXTL3, RPL11, FBP1, RFX5, SAE1,
H2AC7, TSC22D1, XBP1, SPDEF, IST1, SRPK2, NET1, RPL18, EEF1G, MEPCE, TRPS1, RPL12, EFNA1, BAMBI, KBTBD4, CDV3, RABEP1, HBP1, BTG1, SNORD33, HOXC13, PPT1, RPS25, SACK1B, NPY1R,
H4C5, FREM2, NOP53, PRKAG1, H4C3, RPS3, TOB1, ZFAS1, MADD, TOP2B, RPS18P9, SSR2, RPL3, SCAMP1, RPL18A, SH3KBP1, TOP2A, GATAD2B, EIF2AK1, RPPH1, H2AC4, RAB1C, TSC22D3, SNORD3D, EEF2,
GTF2IRD1, EPB41L4A-AS1, ANXA6, CCDC117, TMEM59, KDM4A, LDB1, RPS18, GSE1, MAGI3, PIK3R3, MYB, UBE2H, ARHGAP35, PPM1D, H2AC21, PGR, AIFM1, TRIM37, RPSA, RPS6, DECR1, CDC23, SNX6, RPS14,
H2AC8, ZHX2, H2BC7, COPS6, SULF2, RPL35A, H2AC13, LDAF1, SNORA22, SRGAP2, FAM234B, COX6C, DDIT4, TPBG, CNOT8, RPL29, SNORA73A, DCPH1, SDHAP2, H2AC20, UBB, PDCD4, MYC, ERBB3, RPL28,
RACGAP1, GRHL2, RRM1, H2BC15, RPLP0, ATP5MC2, RAD50, H1-5, NBN, H2BP1, ARNT, RN7SK, RPS2, ELAPOR1, GUSBP9, MIF, CPT1A, RPL13A, RNU2-1, OXA1L, APPBP2, IGFBP5, PRPF40A, H2AC6
